Gene list: Erythromycin_SW 1088
Species: Homo sapiens
Database: Harmonizome dataset Tahoe Therapeutics Tahoe 100M Perturbation Atlas
Description: Erythromycin perturbation in SW 1088 cell line (Tahoe Therapeutics)
Set type: drug perturbation
Association: gene-drug perturbation associations by differential expression of gene following drug perturbation
Measurement: gene expression by RNA-seq

Increased expression (100):
GAPDH STC1 FTH1 HYCC1 NAMPT ELL2 ATP13A3 TRA2A HSPA5 MAP1B TGFBI BHLHE40 TFG IGFBP7 ERRFI1 HSP90AB1 H3-3B ETS1 HMGA2 GOLGA4 FAM13A AVL9 SPARC PRRC1 B2M
KCNMA1 SKIC3 SRP54 IGFBP5 NAP1L1 TRIP12 RAB8B RSRC2 S100A9 ITCH DKK3 COL1A1 PLAUR ZNF292 TM4SF1 MARCHF6 RNF145 MT1X LOX RTN4 KMT2E YWHAZ HIF1A EIF1 DYRK1A
TXNIP ARID4B TMEM165 NT5C2 CCNI HIVEP3 COL4A1 PRSS23 PTBP2 KIAA0319L ADNP PRRC2C ARRDC3 RNF24 HLA-C EHD2 AK1 RBM39 PAG1 GGT7 PID1 SLC6A6 RBPJ MYO9A THBS1
HPCAL1 CHIC2 PIK3R1 P4HA1 RBM25 DPM1 SHB MICAL2 PCCA OAF SERF2 KIF1B UGCG RPL36 RARS1 LAMC1 TENT5A THOC2 IRAK2 TNKS DNAJC3 BMERB1 PNISR WTAP UBE2B

Decreased expression (100):
- IGFBP3 (insulin like growth factor binding protein 3)
- COL6A3 (collagen type VI alpha 3 chain)
- CDH13 (cadherin 13)
- CXCL8 (C-X-C motif chemokine ligand 8)
- TIMP3 (TIMP metallopeptidase inhibitor 3)
- HSP90B1 (heat shock protein 90 beta family member 1)
- FN1 (fibronectin 1)
- EGFR (epidermal growth factor receptor)
- POTEF (POTE ankyrin domain family member F)
- GBE1 (1,4-alpha-glucan branching enzyme 1)
- ATXN1 (ataxin 1)
- HNRNPC (heterogeneous nuclear ribonucleoprotein C)
- PKM (pyruvate kinase M1/2)
- VIM (vimentin)
- NDRG1 (N-myc downstream regulated 1)
- F3 (coagulation factor III, tissue factor)
- RAD51B (RAD51 paralog B)
- SOD2 (superoxide dismutase 2)
- PRKCA (protein kinase C alpha)
- ZSWIM6 (zinc finger SWIM-type containing 6)
- PSD3 (pleckstrin and Sec7 domain containing 3)
- P4HB (prolyl 4-hydroxylase subunit beta)
- PLOD2 (procollagen-lysine,2-oxoglutarate 5-dioxygenase 2)
- TMSB10 (thymosin beta 10)
- ASCC3 (activating signal cointegrator 1 complex subunit 3)
- HNRNPA2B1 (heterogeneous nuclear ribonucleoprotein A2/B1)
- GFPT1 (glutamine--fructose-6-phosphate transaminase 1)
- SDK1 (sidekick cell adhesion molecule 1)
- NUFIP2 (nuclear FMR1 interacting protein 2)
- MED13L (mediator complex subunit 13L)
- TPM4 (tropomyosin 4)
- TNS3 (tensin 3)
- VEGFA (vascular endothelial growth factor A)
- TOP1 (DNA topoisomerase I)
- METTL15 (methyltransferase 15, mitochondrial 12S rRNA N4-cytidine)
- APLP2 (amyloid beta precursor like protein 2)
- FNDC3B (fibronectin type III domain containing 3B)
- ZBTB20 (zinc finger and BTB domain containing 20)
- BIRC6 (baculoviral IAP repeat containing 6)
- ACTG1 (actin gamma 1)
- ASPH (aspartate beta-hydroxylase)
- SEMA5A (semaphorin 5A)
- LDHA (lactate dehydrogenase A)
- INTS6 (integrator complex subunit 6)
- NBAS (NBAS subunit of NRZ tethering complex)
- MCL1 (MCL1 apoptosis regulator, BCL2 family member)
- CCDC88A (coiled-coil and HOOK domain protein 88A)
- ENO2 (enolase 2)
- PDE4D (phosphodiesterase 4D)
- UBAP2 (ubiquitin associated protein 2)
- ZC3HAV1 (zinc finger CCCH-type containing, antiviral 1)
- DTNA (dystrobrevin alpha)
- USP34 (ubiquitin specific peptidase 34)
- DDX17 (DEAD-box helicase 17)
- HDAC9 (histone deacetylase 9)
- KYNU (kynureninase)
- CALR (calreticulin)
- LOXL2 (lysyl oxidase like 2)
- LMNA (lamin A/C)
- ITGB1 (integrin subunit beta 1)
- AFF3 (ALF transcription elongation factor 3)
- RBM33 (RNA binding motif protein 33)
- EPC2 (enhancer of polycomb 2)
- ROBO1 (roundabout guidance receptor 1)
- EXOC4 (exocyst complex component 4)
- EHBP1 (EH domain binding protein 1)
- TRIO (trio Rho guanine nucleotide exchange factor)
- DSTN (destrin, actin depolymerizing factor)
- SPDYA (speedy/RINGO cell cycle regulator family member A)
- NALF1 (NALCN channel auxiliary factor 1)
- PTPRM (protein tyrosine phosphatase receptor type M)
- COL7A1 (collagen type VII alpha 1 chain)
- SLC6A8 (solute carrier family 6 member 8)
- MT2A (metallothionein 2A)
- MSN (moesin)
- TANC2 (tetratricopeptide repeat, ankyrin repeat and coiled-coil containing 2)
- MYCBP2 (MYC binding protein 2)
- ENO1 (enolase 1)
- MMP12 (matrix metallopeptidase 12)
- MTHFD2 (methylenetetrahydrofolate dehydrogenase (NADP+ dependent) 2, methenyltetrahydrofolate cyclohydrolase)
- EXT1 (exostosin glycosyltransferase 1)
- RASAL2 (RAS protein activator like 2)
- RUNX1 (RUNX family transcription factor 1)
- GNB1 (G protein subunit beta 1)
- CALM1 (calmodulin 1)
- EDIL3 (EGF like and discoidin domains 3)
- INSIG1 (insulin induced gene 1)
- ANKRD17 (ankyrin repeat domain 17)
- SMG1 (SMG1 nonsense mediated mRNA decay associated PI3K related kinase)
- COL6A1 (collagen type VI alpha 1 chain)
- RCOR1 (REST corepressor 1)
- HP1BP3 (heterochromatin protein 1 binding protein 3)
- ERC2 (ELKS/RAB6-interacting/CAST family member 2)
- ABL2 (ABL proto-oncogene 2, non-receptor tyrosine kinase)
- CALU (calumenin)
- PTPRK (protein tyrosine phosphatase receptor type K)
- EIF5AL1 (eukaryotic translation initiation factor 5A like 1)
- OGDH (oxoglutarate dehydrogenase)
- MAML3 (mastermind like transcriptional coactivator 3)
- ZNF609 (zinc finger protein 609)
